Organism: Homo sapiens
Source: Harmonizome dataset Carcinogenome Chemical Perturbation Carcinogenicity Signatures
Set type: small molecule perturbation
Association: gene-small molecule perturbation associations by differential expression of gene following small molecule perturbation
Measurement: gene expression by L1000 assay

Increased expression (24):
- INPP4B (inositol polyphosphate-4-phosphatase type II B)
- MLLT11 (MLLT11 transcription factor 7 cofactor)
- NOTCH1 (notch receptor 1)
- P4HTM (prolyl 4-hydroxylase, transmembrane)
- ATP11B (ATPase phospholipid transporting 11B (putative))
- NR1H2 (nuclear receptor subfamily 1 group H member 2)
- STK10 (serine/threonine kinase 10)
- WDTC1 (WD and tetratricopeptide repeats 1)
- CHN1 (chimerin 1)
- EGF (epidermal growth factor)
- CEBPD (CCAAT enhancer binding protein delta)
- RRS1 (regulator of ribosome synthesis 1)
- IKBKE (inhibitor of nuclear factor kappa B kinase subunit epsilon)
- CDK19 (cyclin dependent kinase 19)
- NSDHL (NAD(P) dependent 3-beta-hydroxysteroid dehydrogenase NSDHL)
- EPHA3 (EPH receptor A3)
- GPATCH8 (G-patch domain containing 8)
- SCRN1 (secernin 1)
- CNPY3 (canopy FGF signaling regulator 3)
- ZNF750 (zinc finger protein 750)
- CD40 (CD40 molecule)
- CGRRF1 (cell growth regulator with ring finger domain 1)
- PPP6R1 (protein phosphatase 6 regulatory subunit 1)
- RAB5B (RAB5B, member RAS oncogene family)

Decreased expression (19):
- OXA1L (OXA1L mitochondrial inner membrane insertase)
- ACOT9 (acyl-CoA thioesterase 9)
- UGDH (UDP-glucose 6-dehydrogenase)
- LDHD (lactate dehydrogenase D)
- TRIB3 (tribbles pseudokinase 3)
- ZMIZ1 (zinc finger MIZ-type containing 1)
- FASTKD5 (FASTK mitochondrial RNA regulator 5)
- HMG20B (high mobility group 20B)
- RPS5 (ribosomal protein S5)
- ACAA1 (acetyl-CoA acyltransferase 1)
- TES (testin LIM domain protein)
- ALDH7A1 (aldehyde dehydrogenase 7 family member A1)
- CCP110 (centriolar coiled-coil protein 110)
- FBXL12 (F-box and leucine rich repeat protein 12)
- ITGB1BP1 (integrin subunit beta 1 binding protein 1)
- CASP7 (caspase 7)
- FOS (Fos proto-oncogene, AP-1 transcription factor subunit)
- PWP2 (PWP2 small subunit processome component)
- FIS1 (fission, mitochondrial 1)

Gene list: CRCGN008_HEPG2_24H:J02
4'-amino[1,1'-biphenyl]-4-ylamine 9.77 um perturbation at 24 h in HEPG2 (Carcinogenome)
